Organism: Homo sapiens
Source: Enrichr library LINCS L1000 Chem Pert
Set type: genes differentially expressed after treatment with a drug or compound
Resource: https://clue.io/

Up-regulated or higher (31):
HNF4G, ZNF839, UTP14A, HNRNPA3, CAPN10, ITCH, ZP2, C1orf54, PPID, TGFB2, TAF6, NARS2, ZNRF4, CEP72, ZNF84, NABP1, CAPZA2, CYP51A1, USP7, EVL, JPT2, ARIH1, BAP1, RAC2, AMDHD2,
RAD50, HTR5A, PPP1CA, LOC220594, H4C4, ALDH7A1

Down-regulated or lower (37):
- APRT (adenine phosphoribosyltransferase)
- EPAS1 (endothelial PAS domain protein 1)
- DYNC2LI1 (dynein cytoplasmic 2 light intermediate chain 1)
- CDK9 (cyclin dependent kinase 9)
- H2BC8 (H2B clustered histone 8)
- EML3 (EMAP like 3)
- BMAL1 (basic helix-loop-helix ARNT like 1)
- HFE (homeostatic iron regulator)
- CENPC (centromere protein C)
- BIRC3 (baculoviral IAP repeat containing 3)
- CAPZB (capping actin protein of muscle Z-line subunit beta)
- AMACR (alpha-methylacyl-CoA racemase)
- CDC45 (cell division cycle 45)
- ATXN7L1 (ataxin 7 like 1)
- DAXX (death domain associated protein)
- CEP97 (centrosomal protein 97)
- EFCAB11 (EF-hand calcium binding domain 11)
- CRYBB1 (crystallin beta B1)
- ATP6V1C1 (ATPase H+ transporting V1 subunit C1)
- STAT5B (signal transducer and activator of transcription 5B)
- FAP (fibroblast activation protein alpha)
- RNMT (RNA guanine-7 methyltransferase)
- RUVBL1 (RuvB like AAA ATPase 1)
- BHLHE40 (basic helix-loop-helix family member e40)
- APPBP2 (amyloid beta precursor protein binding protein 2)
- MELK (maternal embryonic leucine zipper kinase)
- DMAC2L (distal membrane arm assembly component 2 like)
- LYRM1 (LYR motif containing 1)
- EXOSC5 (exosome component 5)
- INPP1 (inositol polyphosphate-1-phosphatase)
- BLVRA (biliverdin reductase A)
- EIF1AX (eukaryotic translation initiation factor 1A X-linked)
- KNG1 (kininogen 1)
- SCRN1 (secernin 1)
- ACOT7 (acyl-CoA thioesterase 7)
- BNC2 (basonuclin zinc finger protein 2)
- FOXG1 (forkhead box G1)

Set: CPC020 A375 6H-digoxin-10.0
